Organism: Mus musculus
Source: Enrichr library HDSigDB Mouse 2021
Set type: gene signatures collected for Huntington's disease research
Resource: https://www.hdinhd.org/

Genes (19):
Adamts4 Bmp4 C1ql1 Col11a2 Ddr1 Dlx2 Elfn2 Enpp6 Fam3c Gsn Il1rap Lgi3 Matn4 Metrn Scrg1 Spon1 Timp4 Tnr Vcan

Gene list: Ligands Encoding Genes Enriched In Newly Formed Oligodendrocytes PMID25186741
Study: PMID:25186741
